CPC006 VCAP 6H-nicardipine hydrochloride-10.0
Homo sapiens, Enrichr library LINCS L1000 Chem Pert

Set type: genes differentially expressed after treatment with a drug or compound
Resource: https://clue.io/

Up-regulated or higher (16):
- CYP39A1 (cytochrome P450 family 39 subfamily A member 1)
- HNRNPA3 (heterogeneous nuclear ribonucleoprotein A3)
- PPP1R17 (protein phosphatase 1 regulatory subunit 17)
- PLS1 (plastin 1)
- CCDC144A (coiled-coil domain containing 144A)
- GTF2E2 (general transcription factor IIE subunit 2)
- HBB (hemoglobin subunit beta)
- APOE (apolipoprotein E)
- CPNE3 (copine 3)
- CEP164 (centrosomal protein 164)
- WASHC3 (WASH complex subunit 3)
- FAM120A (family with sequence similarity 120 member A)
- ALOX5AP (arachidonate 5-lipoxygenase activating protein)
- BMP3 (bone morphogenetic protein 3)
- NRF1 (nuclear respiratory factor 1)
- CDC45 (cell division cycle 45)

Down-regulated or lower (11):
- MTERF3 (mitochondrial transcription termination factor 3)
- DTX2 (deltex E3 ubiquitin ligase 2)
- IDH1 (isocitrate dehydrogenase (NADP(+)) 1)
- TP53BP2 (tumor protein p53 binding protein 2)
- ERG (ETS transcription factor ERG)
- CORO1A (coronin 1A)
- ACSBG1 (acyl-CoA synthetase bubblegum family member 1)
- TERF2IP (TERF2 interacting protein)
- NPR1 (natriuretic peptide receptor 1)
- KIAA0509
- AKT3 (AKT serine/threonine kinase 3)
